Gene set: Dot1l DELETION mouse GSE25911 sample 455
Species: Mus musculus
Database: Enrichr library Gene Perturbations from GEO
Study: GSE25911
Set type: genes differentially expressed after knockdown, knockout, mutation or overexpression of the named gene
Resource: http://www.ncbi.nlm.nih.gov/geo/

Up-regulated or higher (273):
Igsf6 S100a11 LOC100503055 Eif4a3 Tmsb4x Cdc42bpg Rpia Il1r2 Pram1 Cap1 Tmem234 Mmp8 H2az1 Plin2 Dgat1 Clta Hsd11b1 Elane Flna Gm4354 H1f0 Gins2 S100a9 Fam107b Dhx9
Cd52 Il17ra Hspd1 Trem3 Pgd Snrk Chil3 Gfi1 Smarca5 C5ar1 Arln Tigd3 Gabarap LOC100504949 Mgst2 Tgfbi Utp14b Anxa3 Nucks1 Lyz2 Baz1a Oip5 Prom1 Rpl14-ps1 Mcemp1
Pglyrp1 Ndc80 Lcn2 Cenpv Ltf Atp6v1d Fam117a AW493563 Gm8894 Lyz1 Jun Bnip3 Gm2710 Prdx5 E430024I08Rik Vamp8 Mdm2 Cxcr4 Trub2 H3f3b Gdpgp1 Vcp Gm5879 Bnipl Msrb1
BC018473 Rnaseh2c Camp Sf3a3 Chi3l1 Msn Pgm3 Ifitm6 C3 Ncf2 Tmem245 LOC664787 Trappc11 Pfn1 Fcnb Anp32b Atg2b Eif3i Tuba4a Cln5 Snx18 Actb Cct6a Rad17 Rflnb
Pkm Psmc3 Smg7 Slc2a3 Acsl5 Plcg2 Sorl1 Ciz1 Mdh2 Ei24 Ywhaz Nudt1 Kif20a Ltv1 Mcm7 Sat1 Wfdc21 Hmgb2 Marveld1 H3c10 Znhit1 Cd24a Prpf19 Tuba1b Ube2c
Cd300lf Rps18-ps6 Gm12508 Ceacam10 Pygl Sash3 Psmb4 Zfp358 Rpl31 Ckap4 Tusc1 Ngp S100a4 Phpt1 Tmem154 Anxa2 Paip2 Eif5 Gm6788 Eif5a Tbc1d8 Rpl21 Lrrfip2 Etfa Gm10709
Rps28 Stfa3 Vasp Ndufaf2 Bcat2 Rhou Arrb2 Scp2 Ndufb7 Cstb Ldha 6330417A16Rik Cep135 Cd177 Psmd14 Ptma Ncf4 Anxa1 Brd4 Rhob H2bc13 Cd47 Clec4a2 Shisa5 Gm12669
Clptm1l Tnk2 Ift140 Gapdh Stfa2l1 Cwc15 Ramac Phf12 Gm20199 Nucleolin AY036118 Ost4 Itgb2 Eno1b Pilrb1 Ifi27 Ceacam1 Ubap2 Calm1 Gm19579 Dok3 Idh1 Tyw5 Inhba Arl6ip4
Mpeg1 Kpna2 Acp3 Rpsa Zwilch Hmgn2-ps1 Parvg 2410004B18Rik S100a6 2610306M01Rik Arhgdib Zfp251 Alyref2 Ncf1 Hpf1 Nrep Nfe2l2 Alox5ap Lilrb4a 2900076A13Rik Polr1has Uchl5 Anapc13 H4c3 Pnpla7
Parl Cndp2 Surf4 Pet100 Lcp1 H3c2 Gpi1 S100a8 Bcl2a1d Cpsf1 Knstrn Pla2g6 AA645497 Lage3 Ccn3 Olfm4 Npepps 9430098F02Rik Serpinb1a Ahsa2 Kmt2d Setdb1 Snhg3 Fbxl14 Zfp91
Dstn Cybb Erh Ccl6 Lrg1 H1f4 Cited2 Ubald2 Pstpip1 GM20249 Tmem40 BC100530 Tuba1a Rps17 Mpo Ptgs1 Hnrnpk Selenop Mxi1 2310029O18Rik Ranbp9 Sh3bgrl3 Cdc123

Down-regulated or lower (327):
Emb, Gm16409, Cntd1, Rpl27, Fam168b, Ranbp1, Cd33, Ankrd27, Higd1c, Nudcd2, Gbp3, Chsy1, Ss18l2, Uprt, Chchd10, Polr2m, Mtln, Hmga1b, Srp14, Eif4a2, Gm10268, 2610319H10Rik, Slfnlnc, Rpl39-ps1, Cnpy4,
Rps15, Morf4l1, Clec4d, Tcp1, Sars1, C1qbp, Man2a2, Zfp36, Nop56, Zscan26, Ddx3x, LOC100505173, Nap1l4, Ndufc1, Cdca8, Cops9, Rabggtb, Eif1, Ndufb11, Sell, Rps5, Neat1, Rnf149, Ap3s1, Serpinf1,
Ctsg, Eef1g, Cd53, Eef2k, Rpl37a, H2-T22, Sdf2, Rpl22, Atp11b, Nsun2, Erbin, Zfp217, Vpreb1a, Ehd4, Eif3e, Hnrnpc, Prelid3b, Rexo2, Plod3, Cox6c, Mycn, Macroh2a1, BC028528, Ndufb10, Hpgd,
St8sia4, Rplp1, Snrpg, P4hb, Nt5dc2, Ppp1r14c, Selenow, Erdr1x, Wfdc17, Hexa, GM20120, Ero1a, Arpc5l, AI467606, Aga, Gm2a, Ubl5, Hoxa9, Repin1, Shcbp1l, Ugt1a10, BC094435, Nnt, Ankrd24, Mtm1,
Rplp2, Fabp5, GM19420, Ctsz, Thbs1, Brk1, Megf8, Sdhd, Gng12, Ly6e, Lrrc59, Cd93, Cdk16, A130088B03Rik, Pttg1, GM3601, 2310035P21Rik, MARC2, Cmtm7, Impdh2, Dctpp1, Adi1, Fth1, Myl10, Rpl14,
Gstm2, Atp5f1c, Rpl17-ps10, B2m, Ywhaq, Rpl7, E330020D12Rik, Ftl1, Apobec3, Rps26, Hnrnpr, Rpl36al, Ccr2, Laptm4a, BC003331, H2-T11-ps, Rps23, Cse1l, Colgalt1, Rps27rt, Rpl28, Snrpd2, Rpl23, Nup88, Pik3ip1,
Hnrnpa3, Rnf7, Mars1, Frat2, Glipr1, Hoxa10, Ift38, Cox7a2, Rpn1, Slc39a6, Selenbp1, Dazap1, Rpl38, Wdr3, Faf1, Sinhcaf, Snord104, Mir155, Copb1, Rps25, Hadhb, Eif4b, Hnrnpa1, Aco2, Pebp1,
Itga6, Prtn3, Baz2b, Ube2a, Cox6a1, Rpl37rt, Ifi209, H2aj, Rpl26, Fhip2b, Phkb, BC005685, Erp29, Tmed9, Clec2i, Tle5, Mrpl16, Smim14, Cmas, Atp5pd, Sgk3, LOC100505278, Cox5a, Ndufs5, Mix23,
Lmo4, BC064078, Mdh1, Man2b1, Gm10335, Fxyd5, Uba52, Psap, Rpl31-ps12, Rps15a, Mylk, Fnbp1l, Coxfa4, Dnajc10, Noazfp, Leng8, 1700012D01Rik, Milr1, Blmh, Tspan31, Ndufs2, Rpl3, Ndufa9, Myef2, Rpl19,
Steep1, LOC100505062, Snhg6, Dnpep, Atp5if1, Spata13, Itm2c, Tacc1, Zfp775, Saa3, 2010004M13Rik, Plac8, Nop53, Dhdh, Eif3f, Prr13, Thap11, Tet2, Hmox2, Psmb9, Hif1a, Ybx3, Cdk2ap1, Gm7536, Srp19,
Psat1, Pdcd4, Psme3, Wsb1, Dynlrb1, Ndrg2, 5330406M23Rik, Oxct1, Six1, Sephs2, Rpl13, Lig1, Dvl1, Gpx3, Rpl23a, Rpl7a, Fkbp3, Tifab, Nme2, Rpf2, Cetn3, 2410006H16Rik, Sfr1, AU020206, Ifitm1,
Vmp1, Tomm20, Manf, 5930433N17Rik, Fam98b, Mrpl39, Gm12191, Emp3, Bsg, Thy1, Sub1, Gdi2, Nop10, Tubb2a, Svip, Atp5mc3, Tax1bp1, Slpi, Nucb2, Rpl8, Gdpd3, Ccl3, Rps19, Mtmr9, Rps29,
Exosc3, Ccdc174, Cct2, Capn7, Slc39a7, Spag7, 3010003L21Rik, Gpatch4, Snrpe, Rps21, Cdk6, Eef1b2, Chkb, Lgals1, Zbtb18, Anp32e, Timm13, Sting1, Mpnd, Hadha, Atp5f1e, Psmb8, LOC100048552, Cuta, Snhg8,
Trappc6b, Stub1
